GSE178292_0_v_2_melphalan_human
Homo sapiens, Harmonizome dataset RummaGEO Drug Perturbation Signatures

negative control untreated cell line ina 6 human multiple myeloma (human line) vs melphalan treated 10 î¼m 6 hours cell line ina human multiple myeloma (human line) (RummaGEO, )

Study: GSE178292
Link: https://rummageo.com/term-search?q=GSE178292
Set type: drug perturbation
Association: gene-drug perturbation associations by differential expression of gene following drug perturbation
Measurement: gene expression by RNA-seq

Increased expression (1330):
ZNF814, DNAJB1, BCS1L, ZSCAN29, ZFTA, NECAP2, TXLNG, PIGH, KLHL15, C1orf174, RETREG3, PER1, PLCG1, CASP2, CYB561A3, FOSL2, MAU2, PLLP, ASDURF, RAB42, ZNF445, LRRC47, NANOS1, IER5L, NARS1,
NDUFB9, GLYAT, ISL2, LCTL, MKNK2, LTB4R, GORAB, RNMT, WDR76, RNF8, MIDN, TTPAL, RHOB, TACR1, FAM111B, USP36, GRPEL1, ZNF766, SESN2, PHF13, FBXO45, PSMC1, PEX13, TMEM222, IRF9,
IPO9, NEURL4, DUSP14, DCUN1D2, CACNB3, MCM10, RASL11A, SARS1, OPTN, FOSL1, SLC25A15, EAF1, MRPL44, CYP2R1, THOP1, ASNS, TMEM177, OSBP, VPS39, ZNF398, RNF113A, DBR1, MRPL49, STRIP1, YPEL1,
ASH2L, TRIM68, DTX3L, NETO2, C4orf46, PHLDB3, RSL24D1, PYDC1, IP6K2, SLC6A9, ATP6V1B2, TSEN54, C9orf152, TNFAIP3, PYGB, RFNG, HES6, NOP2, HCN3, FNTA, HSPA2, KCTD6, SHMT2, TRIM27, SHOX2,
RPL15, NPAT, UBALD1, ZNF510, ATP23, LAMTOR4, METTL6, C12orf60, SMCR8, CPSF6, ABHD17A, ZNF597, ZMYND10, MTG2, THAP7, PMM1, P2RY2, MAFG, PITHD1, MEPCE, DDX20, KLHL36, TRAPPC14, ATG16L2, GGCX,
PHKG2, THAP3, ALKBH5, EGFL7, MMP28, TIFA, NUMBL, ZNF581, UNC119B, DUT, BUD13, DLL4, SBK1, TNFSF14, ANKRD52, CHERP, SLC38A1, FSCN2, LUC7L, WDR75, PGBD1, FRMD8, KAT2A, ZBED8L, ETV3,
TXLNA, IRF7, OTX1, COLEC11, TYK2, EEF1B2, THRAP3, E4F1, ZNF473, FOXE3, ABHD8, YPEL5, CHAF1B, FBXO5, COCH, IER2, ZNF805, ZNF589, ZNF614, SRSF2, PAFAH1B3, DEGS1, PLIN2, CPSF4, SLC10A3,
SNAI1, ATL3, ELOVL4, CDC6, TRAF6, CEBPG, TMEM38A, UHRF1, NAGS, ATF3, NFKBIE, RBM22, RAB3D, MEX3B, AP4M1, QARS1, C12orf57, HEATR6, PNKD, SLC25A28, BCL10, FAM53C, HIF1AN, PRDM1, NXT1,
ZNF280B, CD83, TOR1A, SLBP, BCL2L11, CCDC28A, PEA15, NOSIP, RRP8, TICAM1, RALGDS, MAP1LC3A, NAALAD2, AKAP1, TMEM74, E2F7, GIT1, NUP62, PSMC5, DDX55, OTUD7B, ELMOD3, VEGFA, KDM4A, NUDT5,
CDH24, FDX2, RHEBL1, YWHAH, FAM229A, FURIN, DMRTC1B, DTL, LINS1, ZBTB38, EIF1, RPP21, DDX39B, TBKBP1, TRIM28, LENG9, TIPE3, WDR53, SNIP1, TOR1AIP2, FUZ, OSER1, CCNL2, EIF4ENIF1, NR1D1,
LLGL1, LY6G5C, TBCC, TNFRSF13C, AIRIM, MYORG, CCDC127, ING4, GPX4, MARS1, DGCR8, GARS1, HGS, MRPS26, CARS1, ANKRD65, GNL2, C9orf78, TCP10L, HMGCL, RFC5, SETD1A, FN3KRP, PAQR6, FBXL16,
TRABD, VASN, PLEKHO2, SPPL2A, RUNDC1, C21orf140, ABCG2, NHLH1, MSL1, PLXNB3, NOP56, PPP1R8, ZNF620, PRDX1, TIGAR, NANS, CDKN2B, FOSB, SRR, ZNF18, KCND3, ICMT, POLD3, ARID3C, ZNF785,
DMPK, RNF135, GSTM5, CHMP1B, TRAF3IP2, BCOR, RPAIN, BATF3, NXF1, PDRG1, CBX4, EME1, PKD1L3, WDR12, GLO1, SH2B3, YOD1, TRIM38, TYRO3, AAMP, MSANTD2, PER2, RPP38, RPL7L1, NAPEPLD,
TPBG, METAP1, KRCC1, SLC20A1, BRD9, B4GALNT2, APBA3, PSMC3IP, RABL2A, SLC1A5, GINS3, WRAP53, COPS9, PGBD2, USP39, MVD, ZNF367, POP7, GGA3, CCDC62, TRIM21, TIMM44, OSR2, MAN2A2, ADPRS,
ZNF142, RSAD1, NUDT19, CALM1, ARMCX6, STX4, KLHL11, EPHX3, SRXN1, SMAD4, MGME1, GTPBP3, OTUD1, SLC25A4, ZNF703, TSPYL2, POLGARF, LRRC14, TUBB3, ABCF3, FEM1C, HINT1, SLC9A1, NOPCHAP1, SDHAF4,
FKBPL, ZNF789, PSMB5, CYB5D1, GIGYF1, MFAP1, ATRIP, RMI1, ALDH1L2, MTHFD2, DCAKD, RGS2, TPRG1L, PHGDH, PRKAB1, POLR3D, MED28, WDR26, FOXJ2, ZSCAN21, MKRN2, KLF11, PLXNA3, TBXA2R, SAGE1,
DESI2, STK35, ZNF317, IBA57, SON, DPF1, PRICKLE4, CCND3, ZBTB39, TSC22D2, MYD88, NDUFB2, BAD, POLE, ZNF282, SCG5, CHD8, PRPF4, NUDT17, TMEM183A, CTRL, REXO2, UHRF2, COQ10A, ZFYVE27,
UNG, KCTD7, YWHAG, RNASEH2C, TSSK3, APLN, IRF1, COG8, CENPQ, ISCU, KHDC1, CSRP1, CCL4, RHBDL1, IER3, SLC30A3, BTG3, TNPO2, DDIAS, LCT, NFKBIA, CCDC51, NES, LRRC57, N4BP1,
ESRP2, RXRB, KIF17, SAP30BP, CZIB, SLC40A1, HAUS2, FAM50A, CHAF1A, TSPYL1, SMG5, EXOSC4, ZNF670, BCL2L15, ZNF778, DNAJB2, RAPGEFL1, ESS2, TUBE1, MON1B, THEM4, IMPDH2, FBXL18, ZC3HAV1, PYGM,
CCN6, MMD, ALAD, C5AR2, SDR42E1, CCHCR1, BIRC2, EIF6, CCNE2, RPP40, ZNF286A, PTH2R, FUCA1, CRABP2, MCM7, SPTAN1, RRP7A, MASP2, YTHDF1, CCDC106, ELAC2, RAB6B, BAMBI, ZNF627, GUCA1B,
ECM1, CDC23, PHF12, ATPAF2, GNPDA1, PWWP2A, MRPL17, PNLDC1, FBXW2, TRAPPC2L, RAB35, ZBTB24, ADM2, ACAD8, RECQL4, TBC1D20, ZNF197, GTF2B, SMYD4, EIF4A3, URGCP, MGAT4B, PTGR3, BCLAF1, UTP14A,
PIM2, ITPRIPL1, ZFAND2A, MAF1, SH2B1, MRM3, PRRG4, LYSMD1, MCM5, HECA, PUS3, EDC4, IL10RA, AKAP8, NOM1, TAF9, RMND5B, ERFE, SYNM, RPS6KB2, NSUN4, CDK2, DDX23, KHDC4, DPF2,
TSC22D3, MED23, BEST2, CRY2, CHAC1, CCNE1, ZNHIT3, RBM43, CFAP20, ZBED6, FRG1, GSTM3, ASB6, TRIM25, ZNF749, PLAGL2, PRMT2, GNL1, INPP5E, GNAT2, RELB, C19orf25, ZKSCAN2, TMEM216, AKAP5,
TMEM31, E2F2, SRSF11, LRFN4, ABCA7, TNFAIP1, RNF44, KLHL21, CEP85, TIGD1, TAOK2, FZD1, AARS1, CCNJ, TSPY2, GADD45B, RBBP6, TRAF4, ISG20L2, EIF1AD, FEN1, HASPIN, RP9, EXOSC2, PALB2,
SRSF6, OAZ1, MAFK, MICA, POLRMT, UCHL1, GABRQ, WDR46, NOL8, CD69, TOB1, ZNF232, ZNF7, XPC, MAP3K12, ZNF263, SLC4A11, PLEKHF2, NFKBIZ, SDHAF1, NUP50, NCKIPSD, KLC3, COG2, SEC31B,
FAM168B, RCBTB1, ZC2HC1C, MRPL46, FANCE, ALDH1B1, OPN3, ELOB, C14orf119, SERTAD1, CDC34, ALKBH2, RRM1, P3H1, SNX33, CAND2, ITGA2, BCL11B, KHNYN, GCNA, CSRNP1, NBPF6, PPIF, EZH2, PLOD3,
PLPBP, NGRN, UBE2Q1, HHEX, SPINDOC, HARS1, RPRD1B, ZDHHC24, NLE1, OMG, TRMU, CAMLG, PRPF38A, POLR1D, YBX3, POGLUT1, RBM4, ANKRD10, DAPK3, TBCCD1, CYP2U1, NFKBID, NIFK, MED26, SIX4,
YARS2, SLF2, AAR2, NKIRAS1, HLA-E, SPTY2D1, LIN37, FANCG, ERVK3-1, GATC, GRWD1, TRIM13, CBX2, BRD3, IL17RB, SEMA3G, ALAS1, ZNF547, BBOF1, HYI, ZNF629, TAF12, C8orf76, NOP14, CDC42EP4,
THAP2, DCLRE1A, SMARCE1, PLCXD1, RBBP4, FOS, ICAM1, TFE3, MLLT11, NRARP, AMACR, TADA2B, ATP6V0D2, MSH6, KCND1, RRN3, BAG2, NR1D2, ZNF251, NPPC, CPM, PXDN, MBD4, BMF, WDCP,
STAT6, OSGIN2, MAGI1, OTUD3, IPO13, RNF146, RBSN, C6orf89, NRN1L, ZNF600, NISCH, CDCA4, PLA2G10, CDIPT, PLK2, AIM2, RHOV, MICB, ARL4D, PARP2, AK3, FLCN, COASY, AP3M2, FBXO32,
KXD1, MAPK13, NUDT16, STK11, DYNLL2, AFMID, RIBC2, KMT2B, CC2D1B, OR7D2, FOXO3B, RDH13, EHD2, MXD4, CEBPB, ZNF343, SRSF5, ZNF425, ZNF830, TRMT112, PDE12, SETMAR, ULK3, MED25, TNFRSF12A,
DNAJA4, SPIB, TRIP6, CIAO1, CCDC136, DCLRE1B, EIF2B4, MACIR, B3GAT3, VAMP1, H2AX, RNF168, POLR2A, VMA22, H3-3B, RAB22A, PHF1, FAN1, AP3S2, CLN8, EAPP, TMED6, LY6G5B, ATF4, NAP1L5,
LRTM3, ZNF384, PSMD7, RCC2, GLYR1, KLF10, RBM4B, MARCKSL1, ARHGEF2, POLR2D, BLOC1S2, NSUN5, POLR3E, MCM4, BRIP1, E2F8, PDE4A, ZBED3, GPATCH2L, WHAMM, DEAF1, RASL11B, TRIM26, UTP25, RELA,
HEXIM1, STOM, PTGER4, ABCB6, SUPT16H, GCSAM, RETSAT, KRI1, TONSL, LRFN1, PCK2, IGLL5, ADI1, SYNGR3, EPC1, SCAF4, BIN2, GPT2, NKAPD1, PLAC8L1, ZFAND5, TCF19, TNFRSF1A, MITD1, KLF9,
UBFD1, MELTF, CDCA5, TOP3A, ZNF74, TMEM106C, CDT1, ZFP69, POGK, TNIP2, NR4A3, ZFAND2B, NOC2L, C2orf66, TERT, C1orf74, MAPK1IP1L, EGR1, CAMSAP3, TRMT5, RSRP1, POLR1G, CDC42EP3, CDC25A, RNASE7,
BMP1, E2F1, IER5, ZBTB9, S100A6, NCBP3, RDH10, ZNF622, ASTE1, ZBTB21, FBXO48, PSAT1, JPT2, CCDC174, C1orf216, TFAP2A, MOG, EXO1, WDR6, NUP42, SPARC, SAV1, DDX27, CNNM3, AVPI1,
MPPE1, ATMIN, BBS1, KLF5, DDX41, MTX1, TREX1, HYAL4, CC2D1A, TNFSF12, AP4B1, ZNF768, UCK1, PCNA, LSM11, TEPSIN, ARFIP2, CAV2, KAT7, DHRS1, LETM2, STOML1, CASP8AP2, ZNF692, SPATA33,
SNRNP70, MAD2L1BP, CORO6, HRAS, B3GNT4, MAP3K6, TRIOBP, TSR1, L3MBTL2, CSF1, NGDN, CCNT2, APOL6, CCNT1, RCOR3, GPANK1, RTL10, SLFN5, DEPDC7, PHC2, FAM219B, SLC26A6, TOE1, LGALSL, DUSP12,
CDKN2AIP, TRIM4, PYCR1, SETD1B, MYB, SPSB3, FBXO21, CNOT9, DSN1, ZNF266, ZBTB34, SELENOW, FEM1B, SURF6, CT45A10, TP53, PUS1, GGA2, POU4F1, MED20, BNIPL, PABPC1L, TAF8, RELT, OVGP1,
PAFAH1B2, SLC6A8, CEACAM21, LASP1NB, TSR2, RND1, RBMS2, FAHD2A, VSIG2, PLK3, FZD5, DCP1B, SUGP2, KANK2, SGK1, RIOK2, CD2BP2, EIF2S2, MAPK7, IL12A, PARD6G, POLR1E, CBX5, PIP4K2C, NOP16,
RAD54L, BYSL, NFRKB, MED17, SLC3A2, SRRT, PNRC1, METTL3, VPS26C, ENDOG, GPATCH3, CHAMP1, BACC1, RUSC1, CBX8, CRYGS, PEG10, ANGEL2, NR4A2, XRCC3, GPAT4, GATD1, DNTTIP2, TELO2, NQO1,
CENPL, DCAF8, RPL7A, LRRC3C, SHC1, TRNT1, MRPL58, COMMD4, GJB2, ZNF774, RABL6, MED31, LTO1, OR5K2, MAP1LC3B, HAPSTR1, HNRNPUL2, MRPL14, SAP30L, TM2D3, REC8, CABLES2, YTHDF2, AVIL, MIURF,
APOL2, TTL, MIER3, HADH, DDI2, SRSF4, INTS6L, FAM217B, ZNF200, WDR74, SCAF1, POLH, CEBPZ, AOC3, TRIM45, AP5Z1, CBX6, AKIP1, TWNK, MOSPD1, ARRDC3, LONRF1, KLHL42, PLCB3, PHF23,
TNFRSF10D, OR5B2, CENPT, PPP1R15B, GABRR2, TXNL4B, SLC7A6OS, PSPH, ZNF543, NUTM2A, BAG5, MEX3A, SNAP29, MRAP, TMOD1, ZNF561, RHBDD2, MYNN, ARMC5, HSF2, TRMT6, MED29, NRBF2, KAT14, MYT1,
RBM15, ATG2A, TCEAL8, RPS13, ZNF436, PA2G4, CLSPN, MAP1S, SETD6, COLEC12, ABHD4, FAM220A, NENF, MEIOC, LRCH4, ANKLE2, TUBGCP4, STIL, ACTRT3, IL17F, HROB, MRPL38, PARS2, ZNF419, TMEM86B,
GTF3C4, E2F6, PANX2, CDPF1, CTSO, C1orf162, UNKL, CCDC107, LDB2, MAP3K11, SRRM2, CENPV, GCHFR, PHAF1, AKR7L, TOPORS, NOB1, FAM111A, ANKRA2, SLU7, EFNB2, ATG12, MXD1, USPL1, STRIP2,
RNASEH2A, CTSK, TOX4, VNN1, NKRF, NBPF4, WSB1, CSTF1, GFI1, RRM2, ZNF641, RMND1, FLNA, ATXN7L2, ZC3H12A, QTRT2, ZNF687, GPC2, KHSRP, ZFP36L1, OGFOD1, SLC25A19, TGFB3, RMND5A, RIN1,
ZRSR2, CDK11B, CENPX, NEU3, INF2, ZSWIM3, GSTO1, ZNF740, RGS16, ZKSCAN1, POFUT1, CCDC38, AOC2, MTO1, CENPS-CORT, CRKL, RFC4, NMNAT1, MBIP, ZKSCAN4, NR4A1, ZNF318, DHX38, EEF1AKMT4, HLA-A,
MN1, GCC1, TMEM115, PDCD2L, CCAR2, MED18, CCNO, TRNAU1AP, ANKZF1, ZMYND19, ZNF212, AHNAK, SQSTM1, PPP1R15A, CCDC71L, UQCC4, SLC38A2, ZFP1, PANK2, HNRNPF, ACBD7, FBXW5, HSPA14, BRD2, N4BP2L1,
MTNAP1, PEX26, NAT8, MCL1, VPS4A, TUFT1, PELI3, METRNL, LRRC45, MAGEA6, SUPT7L, RBM8A, UBN1, NUFIP2, CTNS, ZNF24, KANSL2, PIDD1, AMMECR1L, XAB2, COMMD3, KCNG4, AKAP17A, PSMB4, CDK10,
TBC1D24, BIRC3, RAB9A, TOB2, KEAP1, FTSJ3, SCO1, CALML4, WDR47, MRM2, PELO, PANX1, EIF3D, MAP3K14, GLB1L2, FCER1G, MCM3, TRIB1, ECI1, DCAF4L1, TBP, JUN, DNAJC9, CITED2, TERF2,
PLRG1, PRMT7, PRPF39, KIFBP, POU6F1, HAUS5, MTA2, TJAP1, DNAH11, ZNF443, TP53INP2, NATD1, ECHDC2, ELFN2, KMT5C, ACOX1, FBXL6, NFKB2, STMN1, NCLN, PPCS, PTCD1, UMPS, SCO2, CSRNP2,
SSX1, PM20D2, NFE2L1, MARVELD2, TMEM41A, FEZF1, CLEC4A, NANP, ATP1B1, LOC102724560, TMEM81, C6orf62, MT1M, TTC13, H2BC6, PCYOX1L, HMOX1, LMNA, NOCT, STK39, HARBI1, GRPEL2, IGHMBP2, DNALI1, SMG8,
CHDH, MAGEA2, MROH6, SIRT7, RER1

Decreased expression (1134):
AAK1, ABCA1, ABCC1, ABI2, ABL1, ABLIM1, ACACA, ACAP2, ACBD6, ACER3, ACSL1, ACVR1, ADAM10, ADAM19, ADAM22, ADAM9, ADAMTS6, ADD3, ADGRL2, ADGRL3, AFF1, AFG1L, AFG2A, AGAP1, AGFG1,
AGK, AGPS, AGTPBP1, AHI1, AK1, AKAP13, ALG14, ALMS1, AMMECR1, ANAPC1, ANKIB1, ANKRD26, ANKRD28, ANKRD44, ANKRD6, ANKS1A, ANLN, ANO6, AP3B1, AP4E1, AP4S1, APAF1, APBB1IP, APP, AQR,
ARB2A, ARFGEF1, ARHGAP12, ARHGAP18, ARHGAP19, ARHGAP42, ARHGAP6, ARHGEF12, ARHGEF26, ARHGEF3, ARHGEF6, ARHGEF7, ARID1B, ARID2, ARID4B, ARIH1, ARL15, ARMC8, ARMH3, ASAP1, ASCC1, ASCC3, ASH1L, ASPH, ATAD2B,
ATE1, ATF6, ATG10, ATG5, ATG7, ATP10A, ATP11A, ATP11B, ATP11C, ATP2A2, ATP2B4, ATP6V1H, ATP8A1, ATRN, ATXN1, ATXN2, AURKA, BACH2, BBS9, BBX, BCAS3, BCKDHB, BCR, BHLHE41, BICD1,
BICRAL, BIRC6, BLNK, BLTP3B, BMP2K, BMPR2, BORCS5, BPTF, BRAF, BRD10, BRINP3, BRWD3, BTBD7, BTBD8, BTBD9, BTN3A3, BTRC, BUB1, BUB1B, C12orf75, C14orf132, C1orf21, C1QTNF3, C2CD2, C2CD3,
C2CD5, C8orf88, CADM1, CADPS, CADPS2, CALCRL, CAMK1D, CAMK2D, CAMKMT, CAMSAP2, CARD16, CARMIL1, CASK, CBFA2T2, CBFB, CCDC146, CCDC15, CCDC169, CCDC50, CCL2, CCNB1, CCNH, CCNY, CCSER1, CCSER2,
CD247, CDC14A, CDC27, CDC73, CDH18, CDIN1, CDK14, CDK17, CDK19, CDK5RAP2, CDK6, CDK8, CDKAL1, CDS2, CDYL, CELF2, CENPA, CENPE, CENPF, CENPI, CENPP, CEP128, CEP135, CEP170, CEP192,
CEP41, CEP85L, CERS6, CERT1, CETN3, CHCHD3, CHD6, CHD7, CHD9, CHIC1, CHML, CHN1, CHRM3, CHST11, CHST15, CILK1, CKAP5, CLASP1, CLASP2, CLCN3, CLEC16A, CLIP1, CLMN, CLOCK, CLPB,
CMIP, CMSS1, CNKSR2, CNOT2, CNOT6L, CNTN5, CNTRL, COBLL1, COG5, COG7, COL24A1, COL4A4, COL4A5, COMMD1, COMMD10, CORO1C, COX10, CPEB3, CPEB4, CPED1, CPSF2, CPSF3, CRACD, CREB3L2, CRYBG3,
CSNK1G1, CTNNA1, CUL1, CWC27, CWF19L2, CYFIP2, CYSLTR1, DAAM1, DAPK1, DARS2, DCAF16, DCAF6, DCC, DCLK1, DCTN4, DDHD1, DDX10, DENND1A, DENND1B, DENND3, DENND4A, DENND4C, DENND5A, DENND5B, DEPDC1B,
DGKH, DHDDS, DHX57, DIAPH2, DIAPH3, DIP2B, DIPK1A, DIS3L2, DISP1, DLG1, DLGAP5, DMXL1, DMXL2, DNAJC15, DOCK11, DOCK2, DOCK7, DOCK8, DOCK9, DPF3, DPH6, DPYD, DROSHA, DST, DTNA,
DTNBP1, DTWD2, DUSP22, DYM, DZIP3, EBF3, ECPAS, EEA1, EEFSEC, EFCAB11, EFL1, EFNA5, EFR3A, EHBP1, EHMT1, EIF2AK4, EIF4E, EIF4E3, EIF4G3, ELL2, ELMO1, ELOVL6, ELP3, ELP4, EMB,
EML1, EML4, EMSY, ENOX2, ENTPD7, EPB41, EPC2, EPCIP, EPG5, EPHA4, EPN2, EPS15, EPS8, ERBIN, ERC1, ERC2, ERN1, ERO1A, ERP44, ESR1, ESRRG, ETV1, ETV6, EVI5, EXOC2,
EXOC4, EXOC6, EXOC6B, EXT1, EXT2, EYA1, EYA4, FAF1, FAM117B, FAM120A, FAM135A, FAM168A, FAM171A1, FAM193A, FANCC, FANCD2, FARP2, FARS2, FBXL13, FBXL17, FBXL20, FBXL7, FBXW11, FBXW7, FCHO2,
FCHSD2, FER, FERRY3, FGD6, FKBP5, FNBP1, FNBP1L, FNDC3A, FNDC3B, FOCAD, FOXJ3, FOXN3, FOXO1, FOXP1, FOXP2, FRMD5, FRYL, FSIP2, FSTL5, FTO, FUBP1, FUT8, FYCO1, FYN, G2E3,
GABPB2, GABRA3, GABRB2, GALNT2, GAPVD1, GAREM1, GARNL3, GAS2, GBE1, GDNF, GDPD1, GFM1, GFOD1, GLCCI1, GLIS3, GMDS, GNL3L, GNPTAB, GOLM2, GORASP2, GPATCH2, GPC6, GPD2, GPR75-ASB3, GSAP,
GSK3B, H1-0, HACE1, HBS1L, HDAC4, HDAC9, HEATR5A, HEATR5B, HECTD4, HELZ, HIGD1A, HIPK2, HIVEP1, HIVEP3, HLCS, HNF4G, HNRNPLL, HOMER1, HPCAL1, HS2ST1, HSD17B12, HSD17B4, HSDL2, HSP90B1, HSPA5,
ICA1L, IFT74, IFT80, IGF1, IGF1R, IGF2BP3, IKZF1, IKZF2, IL1RAP, INO80, INPP4A, INVS, IPO11, IPO8, IQCB1, IQGAP2, IRF2, ITCH, ITFG1, ITGA4, ITPR1, ITPR2, ITPRIPL2, ITSN1, ITSN2,
JAK2, JARID2, JMJD1C, KAT2B, KAT6B, KATNAL1, KAZN, KCMF1, KCNJ6, KCNN3, KCNQ5, KDM4C, KDM6A, KDM7A, KIAA0586, KIAA1328, KIAA1958, KIF11, KIF13B, KIF16B, KIF1B, KIF21A, KIF2A, KIF4A, KIFAP3,
KIT, KIZ, KLF12, KLHL13, KLHL3, KMT2C, KNTC1, KPNA3, L3MBTL3, LAMC1, LARP4B, LARS2, LCA5, LCLAT1, LDLRAD4, LEF1, LGR4, LIFR, LIN28B, LIN54, LMBRD1, LMO3, LMO7, LONP2, LRBA,
LRCH1, LRCH2, LRP12, LRRC8B, LRRFIP1, LTBP1, LYN, LYPLAL1, MACC1, MAGI3, MAN1A1, MAN1A2, MAN2A1, MAP2K4, MAP2K5, MAP2K6, MAP3K20, MAP4, MAP4K5, MAPK8, MAPKAP1, MAPRE2, MARCHF8, MAST2, MAST4,
MBD5, MBNL1, MBNL2, MBNL3, MBTPS2, MCC, MCPH1, MCU, MECOM, MED12, MED13, MED13L, MED27, MEF2A, MEF2C, MEGF9, MEIS2, MEMO1, MERTK, METTL15, METTL23, METTL8, MFSD6, MGAT5, MICU1,
MISO1, MKLN1, MLLT10, MLLT3, MMP16, MMRN1, MMS22L, MNAT1, MOB1B, MOB3B, MON2, MPZ, MRTFB, MSH3, MSI2, MSR1, MTA3, MTDH, MTHFD1L, MTM1, MTMR10, MTMR12, MTPN, MTR, MTUS1,
MYCBP2, MYEF2, MYLK, MYO1B, MYO1D, MYO5A, MYO6, MYO9A, N4BP2, NARS2, NBAS, NCAPH, NCBP1, NCEH1, NCK2, NCKAP1, NCOA1, NCOA2, NCOA3, NCOR1, NDC1, NDFIP2, NDUFAF6, NEDD4L, NEK1,
NEK4, NEK7, NEO1, NF1, NFATC2, NFATC3, NFIA, NFIB, NFXL1, NIPBL, NLGN1, NLGN4X, NLK, NLN, NPEPPS, NPTN, NR3C1, NR6A1, NRF1, NRXN1, NSF, NSUN6, NT5DC1, NUBPL, NUDCD1,
NUMB, NUP155, NUP88, OARD1, OLA1, OR51B4, OR51B5, OSBPL10, OSBPL3, OSBPL8, OSTF1, P2RY8, PALS2, PAN3, PAPSS1, PARD3, PARG, PARM1, PARN, PARP8, PARP9, PATJ, PAWR, PBRM1, PBX1,
PBX3, PCCA, PCDHB16, PCGF3, PCGF5, PCNX1, PDE3B, PDE7A, PDE8A, PDGFD, PDGFRA, PDHX, PDIA3, PDLIM5, PDPK1, PDS5A, PDS5B, PDSS2, PEAK1, PEX2, PEX3, PHF14, PHF20, PHF20L1, PHF21A,
PHF6, PHKB, PHOSPHO2, PHTF2, PI15, PIAS2, PICALM, PIGN, PIGU, PIK3AP1, PIK3C3, PIK3CB, PIK3CG, PIK3R1, PIP4K2A, PIP5K1B, PITPNC1, PITRM1, PJA2, PKN1, PKN2, PKP2, PKP4, PLA2G4A, PLCB1,
PLCG2, PLCL2, PLEKHA2, PLEKHA7, PLEKHA8, PLEKHH2, PLEKHM3, PLPP1, PLPPR1, PLS1, PLXNC1, PMEPA1, POLA1, POLR3B, POT1, POU2F1, POU6F2, PPFIA1, PPFIBP2, PPHLN1, PPIP5K2, PPM1B, PPP1R12A, PPP1R12B, PPP1R9A,
PPP2R5C, PPP2R5E, PPP3CA, PPP3CB, PPP3R1, PPP6C, PPP6R3, PRDM10, PRIM2, PRKACB, PRKAR2A, PRKCA, PRKCB, PRKCQ, PRMT3, PRR11, PSME4, PSPC1, PSRC1, PTBP3, PTEN, PTPN12, PTPN13, PTPN2, PTPN4,
PTPRA, PTPRC, PTPRG, PTPRJ, PTPRK, PTPRZ1, PWWP3A, QKI, QTMAN, R3HDM1, R3HDM2, RAB11FIP2, RAB28, RAB31, RAB3GAP1, RAB6A, RAB8B, RABGAP1, RABGAP1L, RAD18, RALGAPA1, RALGAPB, RALGPS1, RALGPS2, RAPGEF2,
RAPGEF4, RAPGEF5, RAPGEF6, RASA2, RASGRP3, RB1, RB1CC1, RBFOX2, RBL1, RBL2, RBM47, RBMS1, RBMX, RBPJ, RFTN1, RFX3, RFX7, RGS5, RHBDD1, RHOBTB3, RHOH, RIC1, RIPOR2, RNF115, RNF13,
RNF216, RNGTT, ROCK2, RPGRIP1L, RPS6KC1, RPTOR, RRAGD, RSRC1, RSU1, RTTN, RUBCNL, RUMY2, RUMY4, RUNX1T1, RUNX2, RYR3, SAMD12, SAMTOR, SATB2, SBF2, SCAI, SCAMP1, SCAPER, SCFD2, SCLT1,
SCMH1, SEC14L1, SEC24A, SEC24D, SEL1L, SELENOI, SEMA3A, SEMA3D, SENP7, SEPSECS, SEPTIN11, SERPINE2, SETBP1, SETD2, SFMBT2, SGMS1, SH3KBP1, SH3RF3, SHANK2, SHLD2, SHOC2, SIK3, SINHCAF, SIPA1L1, SIPA1L2,
SKAP1, SKAP2, SLC10A7, SLC12A6, SLC16A7, SLC20A2, SLC23A1, SLC25A13, SLC25A26, SLC25A32, SLC2A13, SLC30A6, SLC30A7, SLC35D4, SLC39A10, SLC39A11, SLC44A1, SLC7A6, SLC8A1, SLC9A2, SLCO1A2, SLCO5A1, SLMAP, SLTM, SLX4IP,
SMAD2, SMAP1, SMARCA2, SMCHD1, SMG6, SMURF2, SND1, SNTB1, SNX13, SNX25, SNX27, SNX29, SNX30, SOAT1, SOBP, SOS1, SOS2, SOX5, SP140, SPAG1, SPAG9, SPATS2, SPATS2L, SPC25, SPECC1,
SPIDR, SPNS1, SPOCK3, SPPL3, SPRED2, SPTBN1, SRBD1, SRGAP2, SRGAP2C, SRPK1, SRPK2, SS18, SSBP2, SSBP3, SSH2, SSR1, ST8SIA4, STAMBPL1, STAU2, STIM1, STIM2, STK10, STK17A, STK24, STK33,
STK4, STRBP, STRN, STRN3, STS, STX17, STX18, STXBP5, STXBP6, SULF1, SUPT3H, SUSD6, SYNE1, SYNGAP1, SYT1, SYT15, TAB3, TAF2, TAF3, TAF4B, TANGO6, TAOK1, TAOK3, TASOR, TASP1,
TAX1BP1, TBC1D22A, TBC1D5, TBC1D9, TBCK, TBL1X, TBL1XR1, TC2N, TCAIM, TCF12, TCF7L2, TDP1, TDRD3, TDRD7, TEAD1, TENM1, TENM3, TENT4B, TET1, TEX10, TEX2, TFCP2, TFDP2, TGFBR2, TGFBR3,
THADA, THBS1, THEMIS, THOC2, THSD7B, TLE4, TLK1, TLK2, TMCC1, TMEM116, TMEM117, TMEM131, TMEM131L, TMEM135, TMEM164, TMEM168, TMEM182, TMEM200A, TMEM87B, TMTC1, TMTC2, TNFSF10, TNKS, TNRC6B, TNS3,
TOP1, TOP2A, TOP2B, TP53INP1, TPK1, TPM4, TPX2, TRAF5, TRAK1, TRAK2, TRAPPC8, TRDMT1, TRERF1, TRIM24, TRIM33, TRIM44, TRIM5, TRIM69, TRIP12, TRIQK, TRMT61B, TSHR, TSHZ2, TTBK2, TTC27,
TTC28, TTLL10, TTR, TUBGCP3, TUG1, TULP4, TUT4, TYW1, TYW1B, UBAC2, UBE2D2, UBE2E2, UBE2F, UBE2G1, UBE2H, UBE2J1, UBE2Q2, UBE2R2, UBE3D, UBR1, UBR2, UBR3, UBR5, UCK2, UEVLD,
UMAD1, UNC13B, USP13, USP15, USP24, USP25, USP28, USP32, USP33, USP34, USP40, USP6NL, USP9X, USP9Y, UTRN, UTY, UVRAG, VAMP7, VAPB, VAV3, VEZT, VKORC1L1, VPS13A, VPS13B, VPS13D,
VPS41, VPS50, VPS53, VPS54, VPS8, VRK1, VTI1A, VWA8, WARS2, WASHC5, WDR25, WDR44, WDR7, WDR70, WDR72, WIPI1, WNK1, WRN, WWC2, WWP1, WWP2, WWTR1, XK, XPO4, XPR1,
XRCC4, XRN1, XYLT1, YIPF6, ZCCHC4, ZCCHC7, ZDHHC14, ZDHHC17, ZDHHC21, ZEB1, ZFAND3, ZFP91, ZFYVE28, ZFYVE9, ZMYM2, ZMYM4, ZMYND11, ZMYND8, ZNF277, ZNF407, ZNF438, ZNF532, ZNF608, ZNF609, ZNF638,
ZNF652, ZNF654, ZNF804A, ZNF827, ZNRF1, ZNRF2, ZRANB3, ZSWIM6, ZZEF1
